Gene set: CPC019 HT29 6H-BRD-K82092559-10.0
Species: Homo sapiens
Database: Enrichr library LINCS L1000 Chem Pert
Set type: genes differentially expressed after treatment with a drug or compound
Resource: https://clue.io/

Up-regulated or higher (31):
CTBP2 DHRS2 MNAT1 DLGAP4 ASB4 GNB1 PLS1 PRLH CBFA2T2 CA12 ARHGAP28 CACYBP DNAJC4 ETS2 CLPX C5 CRISP1 DSG2 EZH1 CPS1 NAXD APLNR NOTCH1 GPR12 CFAP45
AMZ2 ACP1 CR2 ADH5 BATF POLE2

Down-regulated or lower (10):
- APOE (apolipoprotein E)
- BCAR3 (BCAR3 adaptor protein, NSP family member)
- IFT122 (intraflagellar transport 122)
- SEC22B (SEC22 homolog B, vesicle trafficking protein)
- KIF18B (kinesin family member 18B)
- AFF1 (ALF transcription elongation factor 1)
- WASHC3 (WASH complex subunit 3)
- OGT (O-linked N-acetylglucosamine (GlcNAc) transferase)
- USP15 (ubiquitin specific peptidase 15)
- CACNA1I (calcium voltage-gated channel subunit alpha1 I)
